Organism: Homo sapiens
Source: Enrichr library LINCS L1000 Chem Pert
Set type: genes differentially expressed after treatment with a drug or compound
Resource: https://clue.io/

Up-regulated or higher (5):
HFE, ARHGAP28, COX5A, AFM, C6orf62

Down-regulated or lower (11):
CALHM2, MPC2, AOX1, CLOCK, TCF12, CAPG, GYS1, CDH3, WASF3, DTX2, JADE2

Gene set: CPC005 VCAP 24H-sq-29548-10.0
